# Triclosan_NCI-H661

Organism: Homo sapiens
Source: Harmonizome dataset Tahoe Therapeutics Tahoe 100M Perturbation Atlas
Set type: drug perturbation
Association: gene-drug perturbation associations by differential expression of gene following drug perturbation
Measurement: gene expression by RNA-seq

Triclosan perturbation in NCI-H661 cell line (Tahoe Therapeutics)

Increased expression (100):
HSP90B1 CENPF TOP2A HSP90AA1 HNRNPA1 CENPE UACA BNIP3 POLR2B CFL2 RPS2 STMN1 SET DSTN OSBPL8 HSPD1 PITPNC1 DCBLD2 CABLES1 HECTD1 CBX3 ZNF638 PCM1 MYO9A RPL11
EIF2S2 CKAP2 CDC42BPA DOCK5 DRC8 UBXN4 SARS1 SMC4 SFPQ LOC102724023 EIF3I SMC1A BRD2 KTN1 ZBTB20 RPS3 ZC3H15 CLIC4 YES1 FAT1 TRIQK MYL6 PPIL4 OXR1 REV3L
HMGB2 BTBD10 CDK6 INO80 RRP1B DPY19L1 SREK1 PKD1 FMNL2 DOK6 RPL7A ATM FOXN3 KNL1 NAV1 NSUN6 CKAP5 ERRFI1 ASNS CCNA2 PCBP2 MAGI2 SHB REST STK39
RAB8B SRSF11 BMERB1 USP9Y BNIP3L PSD3 ERBIN HERC5 RPL26 DCAF8 FOXO1 PDE8A WASHC5 GGNBP2 DLGAP5 MANBA TRA2A USP26 PHC2 NBAS EGFR EEA1 MKI67 DNAJC5 SERPINE1

Decreased expression (100):
- ERBB4 (erb-b2 receptor tyrosine kinase 4)
- COL11A1 (collagen type XI alpha 1 chain)
- CDH6 (cadherin 6)
- HSPA5 (heat shock protein family A (Hsp70) member 5)
- ADGRL2 (adhesion G protein-coupled receptor L2)
- IMMP2L (inner mitochondrial membrane peptidase subunit 2)
- ROBO1 (roundabout guidance receptor 1)
- CDH10 (cadherin 10)
- PCDH9 (protocadherin 9)
- PLPP1 (phospholipid phosphatase 1)
- ZFAND3 (zinc finger AN1-type containing 3)
- CTNNA2 (catenin alpha 2)
- COL5A2 (collagen type V alpha 2 chain)
- COL3A1 (collagen type III alpha 1 chain)
- RBMS3 (RNA binding motif single stranded interacting protein 3)
- TENM3 (teneurin transmembrane protein 3)
- GPC3 (glypican 3)
- BACH2 (BACH transcriptional regulator 2)
- VIM (vimentin)
- FNDC3B (fibronectin type III domain containing 3B)
- CADM2 (cell adhesion molecule 2)
- TSC22D2 (TSC22 domain family member 2)
- ADGRV1 (adhesion G protein-coupled receptor V1)
- HDAC9 (histone deacetylase 9)
- PGAP1 (post-GPI attachment to proteins inositol deacylase 1)
- ITGAV (integrin subunit alpha V)
- TRPS1 (transcriptional repressor GATA binding 1)
- NRG1 (neuregulin 1)
- HS3ST5 (heparan sulfate-glucosamine 3-sulfotransferase 5)
- BMPR2 (bone morphogenetic protein receptor type 2)
- PARD3B (par-3 family cell polarity regulator beta)
- RBM20 (RNA binding motif protein 20)
- FAM171B (family with sequence similarity 171 member B)
- CAMTA1 (calmodulin binding transcription activator 1)
- MEIS2 (Meis homeobox 2)
- RERE (arginine-glutamic acid dipeptide repeats)
- COL1A2 (collagen type I alpha 2 chain)
- GALNTL6 (polypeptide N-acetylgalactosaminyltransferase like 6)
- ANK2 (ankyrin 2)
- PHIP (PHIP subunit of CUL4-Ring ligase complex)
- AHNAK (AHNAK nucleoprotein)
- HMGA2 (high mobility group AT-hook 2)
- SIPA1L3 (signal induced proliferation associated 1 like 3)
- SHROOM3 (shroom family member 3)
- DYRK1A (dual specificity tyrosine phosphorylation regulated kinase 1A)
- ADGRL3 (adhesion G protein-coupled receptor L3)
- EMP1 (epithelial membrane protein 1)
- ZEB2 (zinc finger E-box binding homeobox 2)
- KDM3A (lysine demethylase 3A)
- ZC3HAV1 (zinc finger CCCH-type containing, antiviral 1)
- RAD21 (RAD21 cohesin complex component)
- MARCHF6 (membrane associated ring-CH-type finger 6)
- SEMA3A (semaphorin 3A)
- NHSL1 (NHS like 1)
- TOX (thymocyte selection associated high mobility group box)
- HS6ST2 (heparan sulfate 6-O-sulfotransferase 2)
- SLIT2 (slit guidance ligand 2)
- UBR5 (ubiquitin protein ligase E3 component n-recognin 5)
- MRPS30 (mitochondrial ribosomal protein S30)
- STRN3 (striatin 3)
- VPS13B (vacuolar protein sorting 13 homolog B)
- PEG10 (paternally expressed 10)
- IGF1R (insulin like growth factor 1 receptor)
- PCDH7 (protocadherin 7)
- RALGAPA1 (Ral GTPase activating protein catalytic subunit alpha 1)
- PHF21A (PHD finger protein 21A)
- PDE4D (phosphodiesterase 4D)
- PTMA (prothymosin alpha)
- TNRC6B (trinucleotide repeat containing adaptor 6B)
- MAP4 (microtubule associated protein 4)
- ZNF217 (zinc finger protein 217)
- SFRP4 (secreted frizzled related protein 4)
- SRP54 (signal recognition particle 54)
- MARCKS (myristoylated alanine rich protein kinase C substrate)
- PDGFC (platelet derived growth factor C)
- ATXN2 (ataxin 2)
- RAPGEF2 (Rap guanine nucleotide exchange factor 2)
- PTK2 (protein tyrosine kinase 2)
- RPS16 (ribosomal protein S16)
- THBS1 (thrombospondin 1)
- PRKDC (protein kinase, DNA-activated, catalytic subunit)
- DNAJC1 (DnaJ heat shock protein family (Hsp40) member C1)
- SRPK2 (SRSF protein kinase 2)
- RAB31 (RAB31, member RAS oncogene family)
- PPP1R12A (protein phosphatase 1 regulatory subunit 12A)
- SIK2 (salt inducible kinase 2)
- PRAG1 (PEAK1 related, kinase-activating pseudokinase 1)
- YWHAZ (tyrosine 3-monooxygenase/tryptophan 5-monooxygenase activation protein zeta)
- IGF2BP3 (insulin like growth factor 2 mRNA binding protein 3)
- GAPDH (glyceraldehyde-3-phosphate dehydrogenase)
- UPP1 (uridine phosphorylase 1)
- SBNO1 (strawberry notch homolog 1)
- LHFPL6 (LHFPL tetraspan subfamily member 6)
- PBX3 (PBX homeobox 3)
- DENND5B (DENN domain containing 5B)
- HNRNPU (heterogeneous nuclear ribonucleoprotein U)
- DENND1A (DENN domain containing 1A)
- TMTC2 (transmembrane O-mannosyltransferase targeting cadherins 2)
- LRRC4C (leucine rich repeat containing 4C)
- PAFAH1B1 (platelet activating factor acetylhydrolase 1b regulatory subunit 1)
